# CPC014 MCF7 6H-uzi/1930680-10.0

Organism: Homo sapiens
Source: Enrichr library LINCS L1000 Chem Pert
Set type: genes differentially expressed after treatment with a drug or compound
Resource: https://clue.io/

Up-regulated or higher (8):
- APMAP (adipocyte plasma membrane associated protein)
- GBE1 (1,4-alpha-glucan branching enzyme 1)
- IL2RB (interleukin 2 receptor subunit beta)
- ITGBL1 (integrin subunit beta like 1)
- KAZN (kazrin, periplakin interacting protein)
- MARS1 (methionyl-tRNA synthetase 1)
- NBR1 (NBR1 autophagy cargo receptor)
- NCR3 (natural cytotoxicity triggering receptor 3)

Down-regulated or lower (4):
- CIB2 (calcium and integrin binding family member 2)
- NALF2 (NALCN channel auxiliary factor 2)
- BEX4 (brain expressed X-linked 4)
- GAR1 (GAR1 ribonucleoprotein)
